Organism: Homo sapiens
Source: Enrichr library L1000 Kinase and GPCR Perturbations
Set type: genes differentially expressed after knockdown, knockout, mutation or overexpression of the named gene
Resource: https://clue.io/

Up-regulated or higher (300):
PRRC2A, TBC1D13, TRAF2, CLOCK, NPFFR1, DRD2, CNR2, AGBL2, FNTB, CSNK1E, MGC2889, FRAS1, DEF6, SIVA1, ARSF, HTR4, PIK3CD, MSRA, P2RX2, OR2S2, RUBCN, RTL8A, SIT1, TNKS, HCG4,
CELF3, PROP1, PIDD1, SSH3, AGGF1, PRR3, IFNA21, MYOD1, RNF5, MVB12B, SETX, PTPRU, TMPRSS6, PRY, PROZ, ZC3H14, IGHG1, RING1, USP46, FANCC, TBC1D22A, RRN3P1, TSC22D2, LDLRAD4, FAM153A,
SIX6, DNAH2, NAT8B, MCC, DGKA, CACFD1, KDM4A, PTGER1, ZNF75D, ADAMTS6, RPL18, PLD2, PRAMEF12, ZNF324, RPS28, TRIM15, MOS, HTR1A, SNRPA, CHRNE, NCOR2, FOXN3, SLC39A9, PTPRJ, IFNA17,
GPC1, RAPSN, ZFYVE9, CEP83, PPP1R13L, CRYGB, ZNF221, ALX3, GLI2, GYS1, C5, CEBPZ, FER1L4, CCNP, NOS1, EFR3B, MYL4, CCDC40, METTL2B, PIWIL2, ERN2, ZNF510, RMND5B, MUC8, OR7A17,
RNASEH2B, DNAJC4, AEN, C6orf47, ELSPBP1, FAM106A, CCT8L2, ZCCHC14, MSH6, TCAF1, NCAM1, NTSR2, LINC00574, NPAT, ULBP1, MED31, EEF1AKMT3, CLEC4M, RLBP1, GPR6, PIAS1, ZNF224, ISG20L2, MAP3K19, CEP97,
MAST2, MED25, CEACAM3, LRRN2, WRAP53, CDH4, CABP5, LOC730227, PAX1, SPACA9, ESRRA, CTLA4, TRAF3IP2, MLXIP, DIS3, PRPF31, WNT2B, PICK1, ARHGAP1, NHERF4, EEA1, CADM4, KLHL29, FBXW10B, LRP2BP,
ZHX3, CRHR1, KLHL22, VENTX, PPP2R5D, LUZP4, LY9, ABCD4, ACOT11, ADAMTS7, KAZN, YWHAH-AS1, CEP164, RITA1, TWF1, SMO, HLA-DRB6, SHBG, ANGEL1, NUP188, SLC22A14, SLITRK2, TGFA, CHRNB2, RXRG,
CHRNA6, CRYBG2, NUP50, ZSCAN32, FETUB, PRAMEF10, DUX1, TBX4, ASIC1, DLK2, GPS2, MAP3K9, PRUNE1, CCNE2, HYDIN, KLHL25, ARL4D, TTC38, IL22, OCRL, ERCC4, NEU2, SNTG2, MUL1, ADCY9,
FLJ20712, ZBTB40, LOC441204, PDCD1, SRSF11, KRT19P2, ATXN2, SEMA7A, PPFIA3, GUCA1B, KDM6B, SLC4A5, PGP, IKZF1, E2F4, OR7C2, CBY1, GJB5, PDE7B, KRTAP5-8, CCIN, SCAND2P, RASSF4, CNTLN, RHO,
IFNA4, GLE1, GON4L, DAB1, TMEM121, ZNF473, GPR157, ADCYAP1R1, NR3C1, PHLDB1, ZNF862, AVPR1B, PAX3, GPX5, MDM2, REXO4, LINC00652, HOOK2, PHLPP2, TAS2R1, IFNA7, PLA2G2E, TMEM80, NEUROG1, POU6F1,
ZFHX2, DTNB, TCL6, PRSS53, HECW1, CCDC30, DRC4, OR12D2, EDA2R, EDN2, SRSF7, RAP1GAP, DPY19L1P1, RDH8, FZD8, CIB2, PI4KB, PPIL2, ALDOC, MYOG, ZNF292, TTPAL, LIN37, PLEKHG3, CCKAR,
PPP6R2, GUK1, TBX19, TEDC2, CYP2D6, USP29, GJD2, CDK13, LOXL3, ENDOU, RARB, CDH15, GSK3A, IKBKB, DRICH1, RNF185, DNAAF8, KCNMB2, STK10, IL21, RASSF7, MAGEL2, ALS2CL, B4GALNT1, STAG1

Down-regulated or lower (300):
POLQ, RRAGB, ERBB3, ADRB1, TBPL1, ANKRD34C, DNAH17, SOCS7, CAMKK2, MEAF6, NUP155, TRPC7, HJURP, RUSF1, METTL5, TNNI3, ACVR1B, GRM1, SLC25A12, LY6G6E, WNT1, TPT1P8, NGDN, TMEM151B, ATP6V0A2,
EPHA5, DNAJC1, TEX41, IVD, ADAM3A, DRD4, AZGP1P1, CRYZL1, MAL, ZNF197, GABRG2, PPIL6, USP25, AGFG1, LRRC8E, RPSA, HUWE1, NCAPH, RGS11, H2BC15, GUCY1B2, RPS29, SLC33A1, AKAP6, CCNK,
PLA2G15, COQ7, PIGO, PSME4, AFF2, ZSCAN12, RPL30, RAD51AP1, NDUFAF5, LYZL6, C5orf22, P2RX6, EEF1E1, NACA2, TEX28, PIK3R4, ZBP1, ANKRD2, ZNRF4, SNCB, GDNF, MYEF2, NDC1, ABI2, HOXB8,
MYH6, TIAL1, PSMB5, PEX13, FIRRM, LHX5, TIMM17A, MBD4, RAD51, CDC25C, KIF25-AS1, CDX4, PPY2P, FNDC8, KLK15, RPS4X, PPIAL4A, PFN1, CTDSPL, SYPL1, PHF8, ARMC9, CENPN, ZIC4, H2BC11,
CCL24, MTNR1A, SLC24A1, SCCPDH, TAPT1, CABP2, LOC100131298, CABP1, KIR3DX1, SVEP1, UCP3, FGF3, NEK2, KCNC2, RND3, CCT8, DYRK1B, SLC49A3, SLC12A6, PACC1, HABP4, PBOV1, SHARPIN, PHC3, MYLK3,
FAM131B, SLC41A3, SNCG, HTR5A, GTF2A2, PHF24, OPRM1, LPAL2, OTUD7B, OR2B6, NCLN, NIN, CRYGC, EFCAB11, IFNA6, CDK1, FGF8, UBFD1, TAGLN, PXDN, PHAF1, SPTLC2, PTCH2, ATP2B3, C5AR2,
CBLB, PEX5, XYLB, TBXAS1, SDHB, FERRY3, GPR22, LIMK1, ATXN3, EXOG, DDAH1, ZNF280B, MRE11, RPS12, RBM34, PGRMC1, MAD2L1BP, TIMELESS, PRDX6, OR10C1, ZNF639, ZNF484, THNSL2, PNPLA2, PART1,
PLAC4, RBP3, GIPR, BTBD7, PSMA5, ZNF16, CNBP, TSG101, MRPS14, MTMR8, RPUSD2, OR2H2, USP5, CDKN2A, THTPA, DSCC1, GTPBP4, ROS1, AQP6, TRIT1, ANAPC13, COLQ, NR2C2, PSMA1, STEEP1,
MTRR, UMPS, ZNF174, BUB1, TBX6, H2AP, AVL9, NCAPG, MTPAP, SLC14A2, PRKD1, NCAPH2, ERC2, SETD4, DUSP13B, HTT, MAPRE3, DNAJA3, PLK4, ATP5F1C, RPL21, H4C8, IGH, BFSP2, MAP1A,
SNTB2, ZNF7, RCAN3, WNT8B, DYNC1LI1, ESRRB, ANAPC1, PDIA2, ZNF205-AS1, CHMP4A, CACNA1C, CCN2, RMDN3, GRM7, OPLAH, DCAF15, RNF31, RPS13, HHIPL2, SMAD6, THOC5, MIP, RPL19, C21orf91, KCNA2,
PPEF1, ADAMTSL2, RPL7A, CCN1, GAPDH, ZNF324B, GNG3, PELP1, PYGO1, CYRIB, AGO2, PDE11A, SPI1, NPAS1, MTHFR, GPR50, CNGB3, PLEKHH3, TRMT9B, PDE4D, PAFAH1B2, MKRN3, ETV4, ZNF442, INPP5B,
LILRP2, ABCB11, FRS3, GABRA1, BRAF, PCDHA5, H2AC15, ARSD, DLGAP1, BFSP1, QPCTL, SLC29A2, SCNN1D, TNP2, TACR1, JPH3, ITGB1, RWDD2A, ASMT, PCDHA2, GEMIN6, ATP6V1G2, H1-1, TNK2, NUDT7

Set: PIK3R4 knockdown 96h HA1E
